Organism: Rattus norvegicus
Source: Enrichr library TG GATES 2020
Set type: genes differentially expressed in rat or human cells and tissues after a compound
Resource: https://toxico.nibiohn.go.jp/english/

Genes (231):
Gstp1, LOC102554026, Eri2, Tprn, Slc22a30, C19h1orf198, H1f0, Stx18, H6pd, Gstt3, Fmo5, Rab30, R3hdm2, Rnls, Aldh1l1, Aldh1a1, Lox, Sult1e1, Crppa, Cav2, Lrtm2, Phlda3, Nr1d2, Cyp2a1, Gfra3,
Vangl1, Mocos, Acsm3, Cyfip2, Ppp1r14a, Cyb561, Sat2, Gsta3, Stac3, Poteml2, Me1, Cimap1b, Ca3, Reep6, Slc10a2, Fbxo46, Hpse, Cyp7a1, Hsd17b7, Ephx1, LOC100912167, Pyroxd2, Igfbp2, Nrep, Cemip2,
Hyal3, Ifnar2, Ugt2b34l1, Ca2, 4933427D14Rikl, Ptgfr, Prc1, L3hypdh, Acat2, Ccnd1, Slc30a3, Akr7a3, Lrp3, Ube3al1, Prlr, Ugt2b1, Gstt1, St8sia1, Cyp3a9, Chmp4c, Sult2a6, Nfil3, Cela1, Fcna, H2al2l,
Scpep1, Dtnb, Kifc3, Mbnl3, MUP8, Efna5, Mup4l1, Ppp1r3b, Vnn1, Cdca3, LOC102546766, Akr1b15, Tnfsf13, C11h21orf91, Crybg2, Cyp26a1, Akr1b7, Pmepa1, Slc16a13, Dap, Sephs2, Obp3, Slc4a4, Pwwp3b, Sesn1,
Inhbe, C10h5orf15, Hnf4a, Slc13a4, Tent5c, Slc6a6, Tnfrsf9, Ddhd1, Irs2, Ggt1, Cyp2d4, Sik2, Paip1, Xbp1, Tm7sf2, Tmt1b, Tsc22d1, Ly75, Nim1k, Rdh5, Ube2c, Armc9, Clybl, Rab11fip5, Cenpw,
Usp2, Insig2, Gpam, Irs3, Adora2b, Atp1b1, Slc16a6, Ecscr, Dhrs1, Cdkn3, Zdhhc23, Cib2, Lgsn, Tusc3, Fdx2, Ythdf2, Lgalsl, Cd320, Ccnb1, Csrp1, Pcp4l1, Ppp2r1b, Cabcoco1, Ccnb2, Cyp2j4,
Erg28, Fam89a, LOC501038, Inhba, Acacb, Nr1d1, Igfbp1, Glyatl2, Sebox, Csad, Thumpd1, Slc17a3, St8sia3, Resp18, Pter, Kif20a, Sult1c2a, Chd1l, Mgst2, Hsd17b2, Plekhb1, Psat1, Pdcd4, Atp1a1, Bdh2,
Acss2, Srd5a1, Rbm48, Hspa1a, Gpat4, Rtn4rl1, LOC100912449, Bag3, Tp53inp2, Atp5if1, Spink1, Abhd2, C18h18orf54, Simc1, Zscan5b, Plxnb1, Cmya5, Cryl1, Acsm2, Cyp3a18, Tsx, Ptgr3, Slc29a1, Skil, Akr1c3,
Zfp354a, Tbc1d31, Omd, Gpld1, St6galnac4, Pabpc4, G0s2, Nox4, Cyp2u1, Cdc20, Ugt2b34, Il15, Ptgis, Ebna1bp2, Elovl6, Meox2, Cebpb, Pla1a, Slc22a8, Mid1ip1, Akap5, Wfdc21, Pdk4, Zmiz2, Apoa4,
Hao2, Tmem144, Slco1a4, Prcp, Adh4, Sorl1

Gene list: 8d butylated hydroxyanisole
